Organism: Mus musculus (genes given as human orthologs)
Source: ChEA3 benchmark signatures
Content: genes that go up after a single transcription factor is knocked out, knocked down or overexpressed (GEO study)

Genes (200):
ACOT2, ACTC1, ACTN3, ADAM10, ADAM7, ADHFE1, ADIPOQ, AFF2, AGRP, AKAP9, ALDH1B1, ALYREF, ARF5, ASB12, ASB7, ASCL1, ASS1, ATP11C, ATP1B4, B3GALT5, BAMBI, BID, BPNT1, BRCC3, CABP7,
CASQ2, CAV3, CBX7, CD177, CD36, CD3E, CDC27, CENPV, CETN1, CFD, CFTR, CHRNA1, CHRNG, CILK1, CIRBP, CKM, CKMT2, CLEC7A, CLIC3, COL4A4, COL9A2, COX7A1, COX8BP, CPT1B, CRABP1,
CYP26A1, DDX3Y, DLK1, DLL1, DLL3, DR1, DTD2, DUSP26, DYRK1A, ECEL1, EFNB2, ELOVL2, ELP4, ESCO1, ETV5, EVA1C, FABP3, FABP4, FABP7, FBLN2, FBLN7, FBP2, FIGLA, FMNL1, GJA8,
GP1BA, GPC3, HES6, HMGB2, HNRNPL, HOXD4, HOXD8, HTR5BP, HYPK, IGF2BP2, IL12RB1, IL24, KBTBD2, KCNA6, KCNE5, KCNK10, KDM5A, KDM5D, KLHL24, KPNA3, KRT2, KRT31, KRTAP8-1, LATS1, LCORL,
LCT, LIN7C, LIX1, LMNB1, LRRC2, LRRTM2, LSM12, LSM2, MAP2, MAP3K8, MAX, MC5R, MGAT4C, MIB1, MIP, MIPOL1, MIS18BP1, MISP, MKRN3, MMP16, MPZ, MTIF2, MYB, MYEF2, MYH4,
MYH8, MYL2, MYOCD, MYOZ2, NCMAP, NNAT, NPAS1, NRGN, NSD1, NXF2, OTOR, OTUB1, PABPC1, PAX7, PDK4, PDZK1, PFN1, PIK3R1, PIPOX, PLEKHJ1, PMP22, PPP4C, PPP4R3A, PRCC, PRDM1,
PRPH2, PRX, PVALB, RAG1, RBFOX3, RBM12, RBM26, RGS20, RNASEL, RNF41, ROR1, RSL24D1, S100G, SCN7A, SDAD1, SH3BP2, SINHCAF, SLC25A13, SLC29A4, SLC39A4, SND1, SP3, SPA17, STK32C, STXBP6,
SYCP3, SYPL2, SYT6, TBX15, TEAD2, THRB, TM4SF5, TMED2, TMEM184A, TMT1B, TNNT3, TOX, TPRKB, TRIB2, TSC22D3, TSPAN15, UCP1, UNCX, USP22, UTY, VAX2, WNT5B, ZFP2, ZIC2, ZIK1

Experiment: VAX2 KO MOUSE GSE19626 CREEDSID GENE 2370 UP
